# ZBTB38 KD HUMAN GSE50588 CREEDSID GENE 2825 UP

Organism: Homo sapiens
Source: ChEA3 benchmark signatures
Content: genes that go up after a single transcription factor is knocked out, knocked down or overexpressed (GEO study)

Genes (336):
ACKR3, ACP5, ACSL1, ADORA2B, AKAP13, ALDH2, ALDH5A1, ANKRD22, ANKRD29, ANKRD37, ANO6, APOBEC3G, AQP9, ARG2, ARHGAP10, ARL8B, ATAD3A, ATOX1, AZIN1, B3GNT2, BABAM2, BANP, BATF, BCL3, BIRC3,
BNIP3L, BPHL, BRF2, BRI3, C4BPB, CABLES1, CALU, CAMP, CARM1, CASD1, CASP7, CAV1, CAVIN3, CBR3, CCDC106, CCDC167, CCDC28B, CCL17, CCL22, CCR2, CCR7, CD163L1, CD164, CD226, CD274,
CD40, CD79B, CD82, CD86, CD9, CD93, CDC42EP3, CEP135, CHCHD10, CHCHD6, CHEK1, CHST15, CKB, CLC, CLN5, CLUH, CMPK1, CNN3, COL24A1, COL5A1, CPOX, CUL4A, CXCL8, CXCR5, CYB5A,
CYRIB, DCLRE1A, DCPS, DENND3, DENND6B, DICER1, DIP2B, DNPEP, DUSP1, DYNLL1, E2F2, EAPP, EEF1A2, EEF2, EEF2K, EGR1, EIF4A3, EIF6, ELK1, ELMO1, EMP3, ENO2, ENPP2, EPS8, ERH,
ERICH3, ERLEC1, ESR2, FABP4, FABP6, FAM174B, FAM219B, FCER2, FGF18, FGFBP2, FIGNL1, FKBP5, FOS, FOXA3, FSCN1, FTH1P3, FUBP1, FUT8, GCNT3, GDF15, GLDC, GNA15, GNE, GOLT1B, GPER1,
GPHN, GPI, GPR137, GPRC5C, GRK5, GSDME, HAVCR2, HEY1, HMOX1, HNRNPH1, HRH1, ICA1, ICAM1, ICOS, IER3, IFITM3, IGFLR1, IL17RB, IL1A, IL1B, IL32, IL4I1, INHBE, INO80C, IRAK2,
ITGAM, JUN, KAT6B, KCNMB1, KLHL36, KLK1, KRT10-AS1, LAPTM4B, LAX1, LEF1, LGALS3, LGMN, LMNA, LMTK2, LRRC26, LRRC41, LRWD1, LYRM1, MACROH2A2, MAD1L1, MAL, MANBA, MAP3K7CL, MAP7D2, MAPK6,
MAPKAP1, MBNL2, MDFIC, ME1, METAP1D, MKNK2, MMP7, MPP1, MRPS2, MRPS31, MSX1, NAE1, NECAP2, NEK6, NFKBIE, NINJ1, NKG7, NPC1, NUB1, NUCKS1, OPRL1, OPTN, OSGEPL1, OXTR, PEX11B,
PGM3, PHF20, PIM1, PIPSL, PIR, PKHD1L1, PLA2G4C, PLAAT2, PLEKHF1, PLGRKT, PMAIP1, PMM2, PNKD, POR, PPP1R15A, PRF1, PRMT1, PRRT3, PTGES3, PTK2B, PTRH2, PUSL1, PXT1, RAB43, RAP1GDS1,
RASSF4, RCBTB2, RGCC, RGS1, RGS12, RHOBTB3, RHOG, RHOU, RIPK2, RNASEH2B, RPL13P5, RPL23AP64, RPL30, RPL8, RPN1, RPS6KA1, RRAD, RRAGC, RRM2B, RSL1D1, RTCB, RTTN, S100A9, SAP30, SAT1,
SAYSD1, SDF4, SDHA, SEC14L1, SEC22A, SEC24A, SEC61A1, SEPTIN7, SERINC2, SERPINA1, SERPINB1, SERPINB8, SERPINE2, SIRPA, SKAP2, SLAIN1, SLC20A1, SLC25A10, SLC25A25, SLC2A5, SLC3A2, SLC43A3, SLC5A6, SNORA12, SNORD13,
SNX11, SOX9, SPAG1, SPATS2L, SQSTM1, SRC, SRF, SRPK1, SRRT, SRSF3, SS18L2, STARD13, STAT3, STIP1, STX5, SYT11, SYTL3, TAF4, TAGLN2, TAGLN3, TAPBP, TCF12, TCFL5, TCL1A, TICAM1,
TIMD4, TIMP1, TMEM91, TMPRSS3, TNFAIP3, TNFRSF4, TNFRSF9, TOMM70, TOX2, TP63, TPCN2, TRAF3IP2, TRAPPC5, TRIM69, TRIP10, TRMT44, TRPV2, TSEN15, TSLIG3A, TSPYL5, TTYH2, TUBA4A, TXNDC9, UBAP1, UCK2,
UPB1, UPP1, WARS1, XCL1, XPNPEP1, YARS1, YY1, ZBTB32, ZNF318, ZNF329, ZYX
